# Filanesib

Organism: Homo sapiens
Source: Harmonizome dataset DeepCoverMOA Drug Mechanisms of Action
Set type: drug perturbation
Association: gene-small molecule associations by differential expression of gene following small molecule perturbation
Measurement: protein expression by mass spectrometry

High expression (100):
- KIF20A (kinesin family member 20A)
- GTSE1 (G2 and S-phase expressed 1)
- AURKA (aurora kinase A)
- IGFBP2 (insulin like growth factor binding protein 2)
- SMTN (smoothelin)
- KIFC1 (kinesin family member C1)
- CKAP2 (cytoskeleton associated protein 2)
- BIRC5 (baculoviral IAP repeat containing 5)
- KIF18A (kinesin family member 18A)
- IGFBP6 (insulin like growth factor binding protein 6)
- CST6 (cystatin E/M)
- ASPM (assembly factor for spindle microtubules)
- GAS2L3 (growth arrest specific 2 like 3)
- CDCA8 (cell division cycle associated 8)
- UBE2S (ubiquitin conjugating enzyme E2 S)
- PRC1 (protein regulator of cytokinesis 1)
- CST3 (cystatin C)
- TP53 (tumor protein p53)
- SGO2 (shugoshin 2)
- TPX2 (TPX2 microtubule nucleation factor)
- ARHGAP19 (Rho GTPase activating protein 19)
- ITM2B (integral membrane protein 2B)
- F5 (coagulation factor V)
- DLGAP5 (DLG associated protein 5)
- PLK1 (polo like kinase 1)
- PIMREG (PICALM interacting mitotic regulator)
- COL14A1 (collagen type XIV alpha 1 chain)
- CDT1 (chromatin licensing and DNA replication factor 1)
- CLU (clusterin)
- RNF149 (ring finger protein 149)
- KIF23 (kinesin family member 23)
- TNFRSF12A (TNF receptor superfamily member 12A)
- ANLN (anillin, actin binding protein)
- RABEP2 (rabaptin, RAB GTPase binding effector protein 2)
- INCENP (inner centromere protein)
- C6orf62 (chromosome 6 open reading frame 62)
- HJURP (Holliday junction recognition protein)
- BTBD3 (BTB domain containing 3)
- CCDC158 (coiled-coil domain containing 158)
- HBA1 (hemoglobin subunit alpha 1)
- CENPF (centromere protein F)
- CECR2 (CECR2 histone acetyl-lysine reader)
- F2 (coagulation factor II, thrombin)
- SHCBP1 (SHC binding and spindle associated 1)
- SGO1 (shugoshin 1)
- LINS1 (lines homolog 1)
- KMT5A (lysine methyltransferase 5A)
- CCNB1 (cyclin B1)
- RASSF2 (Ras association domain family member 2)
- TK1 (thymidine kinase 1)
- CDCA2 (cell division cycle associated 2)
- PSRC1 (proline and serine rich coiled-coil 1)
- NUSAP1 (nucleolar and spindle associated protein 1)
- RACGAP1 (Rac GTPase activating protein 1)
- PIP (prolactin induced protein)
- AURKB (aurora kinase B)
- KIF2C (kinesin family member 2C)
- PLEK (pleckstrin)
- TDG (thymine DNA glycosylase)
- CCDC66 (coiled-coil domain containing 66)
- RNASE4 (ribonuclease A family member 4)
- KIF11 (kinesin family member 11)
- PRR11 (proline rich 11)
- F13A1 (coagulation factor XIII A chain)
- GVINP1 (GTPase, very large interferon inducible pseudogene 1)
- INHBA (inhibin subunit beta A)
- CKAP2L (cytoskeleton associated protein 2L)
- PCSK9 (proprotein convertase subtilisin/kexin type 9)
- FGFBP1 (fibroblast growth factor binding protein 1)
- CCN2 (cellular communication network factor 2)
- TIMP3 (TIMP metallopeptidase inhibitor 3)
- APOE (apolipoprotein E)
- VTN (vitronectin)
- PLD6 (phospholipase D family member 6)
- HSPA8 (heat shock protein family A (Hsp70) member 8)
- HMMR (hyaluronan mediated motility receptor)
- IGFBP3 (insulin like growth factor binding protein 3)
- SUV39H1 (SUV39H1 histone lysine methyltransferase)
- GEMIN7 (gem nuclear organelle associated protein 7)
- HSBP1 (heat shock factor binding protein 1)
- TOP2A (DNA topoisomerase II alpha)
- IGFBP5 (insulin like growth factor binding protein 5)
- FN1 (fibronectin 1)
- TIMP2 (TIMP metallopeptidase inhibitor 2)
- MORF4L2 (mortality factor 4 like 2)
- STK17B (serine/threonine kinase 17b)
- TMEM222 (transmembrane protein 222)
- GALNT13 (polypeptide N-acetylgalactosaminyltransferase 13)
- PRG4 (proteoglycan 4)
- DHRS2 (dehydrogenase/reductase 2)
- PPP1R15A (protein phosphatase 1 regulatory subunit 15A)
- HAL (histidine ammonia-lyase)
- QSOX1 (quiescin sulfhydryl oxidase 1)
- ABRACL (ABRA C-terminal like)
- APOB (apolipoprotein B)
- SLC26A6 (solute carrier family 26 member 6)
- KNL1 (kinetochore scaffold 1)
- SHQ1 (SHQ1, H/ACA ribonucleoprotein assembly factor)
- SPINT2 (serine peptidase inhibitor, Kunitz type 2)
- FRMPD1 (FERM and PDZ domain containing 1)

Low expression (100):
- RGPD8 (RANBP2 like and GRIP domain containing 8)
- LIMCH1 (LIM and calponin homology domains 1)
- FBXO5 (F-box protein 5)
- TRNP1 (TMF1 regulated nuclear protein 1)
- ODC1 (ornithine decarboxylase 1)
- CEP70 (centrosomal protein 70)
- ZNF22 (zinc finger protein 22)
- SCNN1A (sodium channel epithelial 1 subunit alpha)
- ZDHHC5 (zDHHC palmitoyltransferase 5)
- CLSPN (claspin)
- ZNF286A (zinc finger protein 286A)
- CCNA1 (cyclin A1)
- ZNF518A (zinc finger protein 518A)
- DDX52 (DExD-box helicase 52)
- KMT5B (lysine methyltransferase 5B)
- TACC1 (transforming acidic coiled-coil containing protein 1)
- CCDC170 (coiled-coil domain containing 170)
- PDLIM2 (PDZ and LIM domain 2)
- SNX8 (sorting nexin 8)
- SENP1 (SUMO specific peptidase 1)
- CELSR2 (cadherin EGF LAG seven-pass G-type receptor 2)
- DCLRE1B (DNA cross-link repair 1B)
- PALM2AKAP2 (PALM2 and AKAP2 fusion)
- PDCD11 (programmed cell death 11)
- ZNF799 (zinc finger protein 799)
- SOX4 (SRY-box transcription factor 4)
- SREBF2 (sterol regulatory element binding transcription factor 2)
- ARHGEF35 (Rho guanine nucleotide exchange factor 35)
- RRP36 (ribosomal RNA processing 36)
- FEM1A (fem-1 homolog A)
- ZNF770 (zinc finger protein 770)
- BMS1 (BMS1 ribosome biogenesis factor)
- CXXC5 (CXXC finger protein 5)
- RBM23 (RNA binding motif protein 23)
- NEBL (nebulette)
- FNIP1 (folliculin interacting protein 1)
- ZNF616 (zinc finger protein 616)
- ZCCHC9 (zinc finger CCHC-type containing 9)
- NHS (NHS actin remodeling regulator)
- ZFHX4 (zinc finger homeobox 4)
- HOXB4 (homeobox B4)
- ISG20L2 (interferon stimulated exonuclease gene 20 like 2)
- RRM2 (ribonucleotide reductase regulatory subunit M2)
- EHBP1 (EH domain binding protein 1)
- CCNA2 (cyclin A2)
- ZFAND5 (zinc finger AN1-type containing 5)
- CEP78 (centrosomal protein 78)
- PPL (periplakin)
- TSC22D2 (TSC22 domain family member 2)
- CCDC112 (coiled-coil domain containing 112)
- CEBPB (CCAAT enhancer binding protein beta)
- DDX10 (DEAD-box helicase 10)
- RBM28 (RNA binding motif protein 28)
- CCNE1 (cyclin E1)
- DDX49 (DEAD-box helicase 49)
- TCEANC2 (transcription elongation factor A N-terminal and central domain containing 2)
- PRR3 (proline rich 3)
- RNF135 (ring finger protein 135)
- PRR36 (proline rich 36)
- CRIPT (CXXC repeat containing interactor of PDZ3 domain)
- RGPD5 (RANBP2 like and GRIP domain containing 5)
- FAM171A1 (family with sequence similarity 171 member A1)
- ONECUT2 (one cut homeobox 2)
- EXO1 (exonuclease 1)
- RNF145 (ring finger protein 145)
- NOC3L (NOC3 like DNA replication regulator)
- DDX56 (DEAD-box helicase 56)
- DUSP6 (dual specificity phosphatase 6)
- ZNF337 (zinc finger protein 337)
- PLIN2 (perilipin 2)
- RTL8C (retrotransposon Gag like 8C)
- CCNE2 (cyclin E2)
- JDP2 (Jun dimerization protein 2)
- ZNF286B (zinc finger protein 286B (pseudogene))
- TENT2 (terminal nucleotidyltransferase 2)
- ZNF740 (zinc finger protein 740)
- NSA2 (NSA2 ribosome biogenesis factor)
- TBC1D16 (TBC1 domain family member 16)
- PKD2 (polycystin 2, transient receptor potential cation channel)
- VHL (von Hippel-Lindau tumor suppressor)
- NIN (ninein)
- MEX3C (mex-3 RNA binding family member C)
- ATAD2 (ATPase family AAA domain containing 2)
- CBX6 (chromobox 6)
- RPS19BP1 (ribosomal protein S19 binding protein 1)
- DUSP11 (dual specificity phosphatase 11)
- GBF1 (golgi brefeldin A resistant guanine nucleotide exchange factor 1)
- ATAD2B (ATPase family AAA domain containing 2B)
- SCARA3 (scavenger receptor class A member 3)
- UTP11 (UTP11 small subunit processome component)
- TM7SF3 (transmembrane 7 superfamily member 3)
- TOX2 (TOX high mobility group box family member 2)
- ADAM19 (ADAM metallopeptidase domain 19)
- DNAH5 (dynein axonemal heavy chain 5)
- DHX37 (DEAH-box helicase 37)
- FBXO33 (F-box protein 33)
- DES (desmin)
- ZKSCAN1 (zinc finger with KRAB and SCAN domains 1)
- MCOLN1 (mucolipin TRP cation channel 1)
- CCDC137 (coiled-coil domain containing 137)

Link: https://pubchem.ncbi.nlm.nih.gov/compound/44224257
